Gene list: BRD-M64432851_S1042_PC3_24.0_h_10.0_um
Species: Homo sapiens
Database: Harmonizome dataset LINCS L1000 CMAP Signatures of Differentially Expressed Genes for Small Molecules
Set type: small molecule perturbation
Association: gene-small molecule associations by differential expression of gene following small molecule perturbation
Measurement: gene expression by L1000 assay

Increased expression (23):
- 1060P11.3
- ASNS (asparagine synthetase (glutamine-hydrolyzing))
- BASP1 (brain abundant membrane attached signal protein 1)
- CPB1 (carboxypeptidase B1)
- DDIT4 (DNA damage inducible transcript 4)
- FDFT1 (farnesyl-diphosphate farnesyltransferase 1)
- H1-2 (H1.2 linker histone, cluster member)
- HMGCS1 (3-hydroxy-3-methylglutaryl-CoA synthase 1)
- IDI1 (isopentenyl-diphosphate delta isomerase 1)
- LDLR (low density lipoprotein receptor)
- LEPROT (leptin receptor overlapping transcript)
- LXN (latexin)
- MAP1LC3B (microtubule associated protein 1 light chain 3 beta)
- MSMO1 (methylsterol monooxygenase 1)
- PCK2 (phosphoenolpyruvate carboxykinase 2, mitochondrial)
- PHGDH (phosphoglycerate dehydrogenase)
- SCD (stearoyl-CoA desaturase)
- SEL1L3 (SEL1L family member 3)
- SELENOP (selenoprotein P)
- SLC4A4 (solute carrier family 4 member 4)
- SQLE (squalene epoxidase)
- TST (thiosulfate sulfurtransferase)
- TXNIP (thioredoxin interacting protein)

Decreased expression (14):
PCLAF, IGFBP3, TNNC1, CCNA2, PLA2G2A, GAL, RBP1, PLK2, SLPI, COL4A2, RRM2, KIF20A, DES, THBD
